heroin 5462328 mouse GSE30305 sample 2611
Mus musculus, Enrichr library Drug Perturbations from GEO

Study: GSE30305
Set type: genes differentially expressed after treatment with a drug or compound
Resource: http://www.ncbi.nlm.nih.gov/geo/

Up-regulated or higher (333):
Aldh6a1, Psmd14, Avp, Stmn1, Atrnl1, Slc35d3, 9130024F11Rik, Snx1, Coq2, Tmie, Prr7, Arhgap36, Kcna5, Pdyn, Ptges3, Anp32a, Tbc1d8, Rspo2, Or5ak24, Setx, Paip2, Wfdc2, Phyhip, Pvalb, Atp5f1e,
Rasgef1a, Islr2, Fh1, Mapre3, Slirp, Ptchd1, Idh3a, 4933411G06Rik, Washc5, Nap1l5, Rtn4, Hsp90aa1, Pwp1, Ttc33, Vapa, Nefm, Sult1a1, Hes5, Shcbp1l, Vxn, Adam9, Tanc1, Srek1ip1, Trappc2b, Pdhb,
Arnt2, Slc35f1, Ndufb2, Sertm1, Rps12-ps24, Mccc1, H3f5, Rspry1, Nkx2-1, 2300009A05Rik, Mrps15, Pin4, Gpd2, Ywhae, Cryzl1, Zbed4, Smco4, Hspe1, R3hdm2, Dlk1, Eid1, Ndufa5, Clic6, Npm3, Cyfip2,
Prmt8, Nrn1, Ddx3x, Tmed10-ps, Wdr73, Sgk1, Me1, Cfap144, Hprt1, Ankrd46, Hsdl1, Emc7, Slc17a6, Gpr83, Gbx2, Myl4, Glul, Trrap, Ice1, Tbc1d19, Or2ab1, Kti12, Otx1, Selenok, Plin4,
Tppp, Atp5f1a, Vps29, Gca, Etv4, Grp, Osbpl11, Zc3h15, Nudcd2, Pom121, Hcrt, Rer1, Lrrc4c, Slc23a2, Tmem203, Mfng, Lrrc10b, Golga4, Pmpcb, Scfd1, Ndrg4, Acadsb, Ist1, mt-Nd4l, Cpne7,
Higd1a, Isl1, Vapb, Cadps2, Rsad2, Pdcd5, Lmbr1l, Rgma, Arhgap45, Pgam1, Morf4l1b, Ppp1cb, Pkp2, Ppp1r1b, Otud6b, Ttr, Ctnnd2, Pigt, Tmem178, Psmc2, Ube2j1, Nap1l3, Tatdn2, Acot5, Tuba1a,
Lcn2, Nop14, Psmd6, Sparcl1, Snx3, Dld, Magohb, Slc71a2, Arpc2, Tafa1, Spink8, Ndufb11, Or8k3b, Dct, Sfr1, Sostdc1, Hebp1, Ccin, Rbm39, Fam107a, Tzmp1, Rpl18a, Xlr4a, Penk, Fam131a,
Stk32c, C1ql3, Selenop, Ptpra, Ndufb9, Maf, Ddt, Hrh3, Agpat3, Sprr2h, Crybb1, Marchf8, Necab1, Gopc, Rchy1, Or5b112, Nfu1, Atp2b3, Mslnl, Ythdf3, Rps3a1, Hnrnpa0, Zfp607a, Ctss, C5ar1,
Wasf3, Tmeff1, Eef1b2, Calml4, Ftl1, Mtx2, Efnb2, Camkmt, Krt14, Ndufb5, Tspan3, Chmp5, Otx2, Klhl13, Agt, Sephs2, Gabra3, Ddx50, Lysmd2, Kl, Kpnb1, Kpna3, Gatad2b, Gramd4, Defb11,
Trim37, Slc8a2, Oxt, Olfml2b, S100b, Bhlhe22, Gdi2, Gtf2e2, Polr2g, CCL21C, Or5p80, Ndnf, Calm2, Gm6042, Ntn5, Idh2, Nsg1, Actb, Hnrnpdl, Dzank1, Igsf8, Hbb-bs, Gm2897, Folr1, Ccng2,
Cartpt, Ndufb4, Cfap141, Nol7, Sarnp, Lrp1, St13, Nts, Tmem184c, Gclc, Dcaf11, Cox11, Lrrn2, Rwdd4a, Tmem14a, Kpna2, Spon1, Olfm3, Sdhd, Grk2, Sparc, Sptssa, C1qtnf6, Adora2a, Gpr101,
Tmed9, Wbp4, Zbtb18, Tmem158, Cpeb2, Btbd10, Dynll1, Eeig2, Cdca5, Prrc2a, Nlgn1, Slc39a10, Oasl2, Rassf8, Ube2n, Cnih3, Or3a1, Samd8, Tomm70a, Hkdc1, Pcna, Rbp4, Huwe1, Cdc123, Bcas2,
Rassf3, Dnajb9, Akr1e1, Slc12a5, Slc10a4, Catsperz, Tbr1, Vhl, Vps26b, Dynlt3, C330006P03Rik, Plekha3, Pcmtd2, Picalm, Trmt6, Hadhb, Satb1, Tac1, Xdh, Tshb, Kctd3, Mxi1, Gh, Ecrg4, Hapln4,
Pebp1, Pstk, Gm4832, Gm5797, Tmem89, Ppp1cc, Cript, Map2k1

Down-regulated or lower (267):
2900017F05Rik, 2900027M19Rik, 2900060B14Rik, 4930455G09Rik, 4930518F22Rik, 5430406J06Rik, 6430571L13Rik, 9330162L04Rik, Acp5, Adamts19, Adamts2, Adcy8, Adcyap1, Aebp1, Akr1c18, Aldh1a2, Amt, Aox3, Aqp1, Aqp3, Asb2, Atf5, Bdh2, Bgn, Bsx,
C2, Cacng5, Calb2, Camsap3, Casp1, Cav1, Ccn2, Ccn4, Cd276, Cd74, Cdhr1, Cdkn1a, Cga, Chi3l1, Chst8, Cirbp, Cldn5, Cmbl, Cnmd, Col23a1, Col24a1, Col5a1, Col9a2, Copb1, Cpne4,
Cpne6, Csdc2, Ctsd, D16Ertd472e, Dbpht2, Dcn, Ddb1, Dema1, Dlx1, Dlx2, Dnah11, Doc2g, Efnb1, Egr4, Eif1ax, Emp2, Emp3, Eomes, Erdr1x, Fbxw11, Fgd2, Fgf23, Fmod, Fndc4, Fos,
Foxc1, Fpr2, Frmd7, Frzb, Gadd45g, Gamt, Gata4, Gatm, Gcnt1, Gdpd5, Gfap, Gjb2, Gkn3, Gltp, Gm525, Gng4, Gng8, Gpr153, Gprc5b, Gpsm1, Gstm2, H2-Aa, H2-Ab1, H2-Eb1, Hba-a1,
Hmgb4, Homer2, Hs3st1, Hs3st3a1, Hspa1a, Hspa5, Hycc1, Ifi27l2a, Iftap, Igf2, Igfbp2, Igfbp5, Igfn1, Igsf3, Inhbc, Insyn2b, Ipcef1, Itgb4, Itih2, Josd2, Junb, Kank3, Kcnb1, Kcne5, Kcnh3,
Kcnj2, Klhl30, Klhl40, Klk6, Lag3, Lbhd2, Lgr5, Lhfpl2, LOC545285, Ly6g6e, Lzic, Lzts1, Map3k1, Ebf3, Mgp, Mpp2, Mrc1, Ms4a15, mt-Nd1, mt-Nd5, mt-Nd6, Mt2, Myl9, Neat1, Nmb,
Arc, Npas4, Nppa, Cnp, Nr4a2, Nrip3, Nupr1, Ogn, Omp, Opalin, Or6c74, Or6e1, Otop2, Otos, Pbk, Pcbp3, Pcdh20, Pcolce, Pcp2, Pcp4, Pcsk9, Pcyt1a, Pfkfb3, Pisd-ps1, Pisd-ps3,
Pla2g2d, Plekha2, Plekhd1, Plod1, Plscr5, Pmch, Ppm1e, Prelp, Prpsap1, Ptgds, Pth2, Ptprh, Ptprt, Qdpr, Rab37, Rad21, Rapgef3, Rasgef1c, Rasl11b, Rec8, Rhcg, Cck, Rlbp1, Rpl34, Rpl7a,
Rpp25, Rspo3, S100a11, S100a5, S100a6, S1pr1, Sall3, Scgn, Sdf2l1, Septin9, Serping1, Serpinh1, Spp1, Shb, Sil1, Six6, Slc12a4, Slc13a3, Slc13a4, Slc15a2, Slc17a7, Slc22a6, Slc22a8, Slc28a1, Slc6a12,
Slc6a13, Slc6a3, Smoc1, Snai3, Socs1, Socs3, Sox8, Sp7, Sp8, Sphk1, Spns1, Sprtn, Stard8, Tbx21, Th, Thap12, Thbs2, Themis2, Tnfrsf17, Tnfsf11, Tnnt1, Tpt1, Trh, Trim54, Troap,
Tshz1, Tspan13, Tuba8, Tubb6, Uaca, Urb2, Ush1g, Usp28, Vmn1r213, Vtn, Wipf2, Ywhaq, Zbtb7a, Zfp319, Zfp462, Zfp975, Zxda
